MRPL39
Homo sapiens, Harmonizome dataset CM4AI KOLF21J CRISPRi Gene Perturbation Atlas

mitochondrial ribosomal protein L39. Mammalian mitochondrial ribosomal proteins are encoded by nuclear genes and help in protein synthesis within the mitochondrion. Mitochondrial ribosomes (mitoribosomes) consist of a small 28S subunit and a large 39S subunit. They have an estimated 75% protein to rRNA composition compared to prokaryotic ribosomes, where this ratio is reversed. Another difference between mammalian mitoribosomes and prokaryotic ribosomes is that the latter contain a 5S rRNA. Among different species, the proteins comprising the mitoribosome differ greatly in sequence, and sometimes in biochemical properties, which prevents easy recognition by sequence homology. This gene encodes a 39S subunit protein. Two transcript variants encoding distinct isoforms have been described. A pseudogene corresponding to this gene is found on chromosome 5q. [provided by RefSeq, Jul 2008] (NCBI Entrez Gene Database, 54148)

Set type: gene perturbation
Association: gene-gene perturbation associations by differential expression of gene A following perturbation of gene B
Measurement: gene expression by RNA-seq

Increased expression (324):
WDR93, SFRP5, PLET1, SCN3B, CCNI2, NPAP1, CALCA, TLR2, NFE2, ANGPTL3, MAP1LC3C, ERAP2, FCER2, ANXA13, NTAN1, MSX2, TNFRSF19, SNAI2, BANF2, WNT11, FOXB2, STOML3, KIF12, GPD1, MMRN1,
R3HDML, TACSTD2, IFNE, TMPRSS15, TAF9, ZMYND10, SPRN, RORC, SLC9A3, RPA4, SPDYC, TCF23, TSPAN32, TAS2R46, TBC1D28, CCDC166, KRT17, TRPM8, TPTE, FGF17, EPO, PLGLB1, RGR, NACA2, EPHB3,
IL22RA1, FFAR4, MBD3L3, ARHGAP36, SLC6A2, EQTN, ASB12, DNAJC5G, GPR21, GIMAP2, LRRC55, SCG2, UMOD, TNFRSF6B, FGL2, PCDHB1, ADGRE1, SLC26A4, TCHH, SLC26A9, IL5RA, MRPL53, SDR9C7, ARHGEF15, CPB2,
ZNF98, OR56B2, MAGED4, LUM, LONRF2, PVRIG, CPLX3, TMC2, KCNE4, MOGAT3, SHISA7, ANKRD34A, TNFAIP3, TRPV5, GADL1, BSX, GUCY2D, DRP2, UPK3A, CFHR4, PCDHA6, NIPAL4, PNLIPRP1, GPR33, CATIP,
MLIP, CLDN16, CLDN14, MT3, ZGLP1, TPPP3, AGXT2, WNT7B, C2CD4A, HKDC1, CDH19, C15orf62, CLEC4G, CD244, ASB5, IRGM, ODF4, RPL26, B4GALNT2, LYZ, FAM209A, H2BW2, GLYATL1B, BHMT, MEIS1,
H3C3, LAMB3, CD8B2, NPIPA6, VMO1, RBBP8NL, ORM2, GARIN1A, GPR62, SLC6A20, CCN3, BCL2L15, EPOP, SEL1L2, GK3, RTL5, DUSP29, SPEGNB, A3GALT2, CLRN2, KLHL1, S100A14, MYF6, GPR12, CST9,
CSTA, ZNF358, SUPT20HL1, OR56A3, PNPLA1, TSNAXIP1, MS4A13, LRRC46, ANKRD65, CDHR5, HTR3C, HAVCR1, PKDREJ, CDHR4, OAZ3, GOLGA6C, RPS11, RHOH, PHACTR2, CA7, CPSF1, PSAT1, JPH4, EIF3L, SPARC,
RACK1, EIF1, NKAP, ZNF24, COPE, TUBB2B, AEBP2, PAWR, NOAZFP, TXNRD2, ESF1, NFE2L1, EIF3A, ZCCHC18, TSN, TXN, SAT2, RPS15A, TULP4, RPS9, IQCB1, EBF2, FCN3, RPS14, IGSF9,
OGFOD1, PTAR1, EVI5L, GTF2F2, ENPP6, RPS20, NDUFV1, SHMT2, NUFIP2, GULP1, RPLP1, GRIN2A, PRMT2IP, MSMP, RPS29, DCST2, RPLP2, RANBP1, RPL11, RPAP2, NARS1, RPS5, ZNF853, PDCL2, KCNJ11,
HTATIP2, NKD2, SH2D5, GRIN2C, DLEC1, PPARA, HIGD2A, CEP95, FAM171B, PLAAT3, EEF1G, SIX4, RPL28, EPG5, DCK, KLHDC2, MTHFS, CHMP2A, RPL12, PIK3R4, KIF3B, HPCAL1, DMKN, MXD3, TIPE1,
PDE7A, RAB1B, PPA1, SETD4, EEF1A1, SOCS6, GARS1, CMTM6, GRB10, DHX36, MAN1C1, SOD1, RPS16, KARS1, RPLP0, NOP16, RPL30, ADGRG6, PSMD3, POLR2J, FOXN3, VPS33B, IFI30, TRPM3, TMEM250,
AP5Z1, NPM1, MPHOSPH6, PDHX, MPP1, FAM120B, RMND1, CTNNBIP1, RPL10A, PABPN1, NCOR1, TPT1, ZNF205, SNX8, ZNF610, C2CD4D, CCN2, SPDYE3, PFDN2, BNIP3, HES6, RAB6B, FKBP8, FIGNL2, RPL23A,
TMCC3, VEPH1, APOC1, CCDC6, TBXAS1, RPS21, AARS1, BAZ1A, MRFAP1, BRI3, ATPSCKMT, EIF3F, MINPP1, DHRS4L2, EIF3B, RAB11A, ARTN, RPL27A, BTBD17, NLRC5, RPAIN, TCEA1, SLC66A1, QTRT2

Decreased expression (149):
BBS9 CFAP44 CYP46A1 SOX6 DOK3 ABHD3 SLC27A2 ZNF488 PRPH2 KCNH6 HORMAD1 ICAM5 HBA2 FPR1 ZC3H11C SERTM1 TMEM215 ST8SIA4 ARHGEF38 S100A2 RPL3L AIFM3 HCRTR1 SYTL4 LAMP5
NOS2 TBX15 OR52H1 ABCA13 ZNF492 DQX1 CNTN3 CRYBA1 SCNN1D ALX4 SAPCD1 PLA1A EIF4E1B GBP6 IMPG1 H4C11 PLA2G5 ADAM2 COL20A1 LEKR1 FAM163A CLEC2L ZNF211 LEPROT TYW1
TMTC2 DNAAF9 UPF1 MCMDC2 GPATCH2L GSPT2 TRIML2 ANAPC7 TOP1 CIPC PKNOX2 DGLUCY YME1L1 ZNF517 KIF18B SIPA1L3 GALNT16 INO80B TIE1 AP4B1 POLR3D SDE2 N4BP2 NOTCH2 JHY
SH3KBP1 TFAM DENND2C DHRS3 PCDHGB6 DYNC1I1 CRYBG3 SLC9A1 TICRR MTERF2 GALNT10 FAM168A WNT2B CIMAP3 GATAD2B RPUSD2 RSRC2 FOXK2 TCEA2 DDX19B ACADSB LAPTM4B SEMA5B PRP4K RRP12
TUBD1 PDZD7 TNIK TBL2 TGFBRAP1 ZNF672 TPRG1 SUV39H2 RAP1GDS1 PIMREG CCNJL GEN1 GRM3 RUFY2 TAF4 SYT1 TRAPPC9 ZNF620 KLHL21 PCDHGA10 PPME1 MCM6 PROX1 TINCR POU3F4
ZNF774 WBP2NL ALDH1L1 PCDHB16 KCNK5 PTP4A2 CKAP2 PSEN2 PCSK5 GLCE LRRC36 PDGFRA BAX CD79B ADGRD2 ABCC10 FBXO22 CDH12 RIC1 CRACDL KIF5C BOLA3 ZNF710 ACAD8
